BRD-K54233340_Dorsomorphin dihydrochloride_HCT116_6.0_h_10.0_um
Homo sapiens, Harmonizome dataset LINCS L1000 CMAP Signatures of Differentially Expressed Genes for Small Molecules

Set type: small molecule perturbation
Association: gene-small molecule associations by differential expression of gene following small molecule perturbation
Measurement: gene expression by L1000 assay

Increased expression (127):
1060P11.3, ABAT, ACSL1, ADAM17, AGT, ALB, AMFR, ANPEP, ANXA10, APOA1, AREG, ATF3, ATRN, BHLHE40, CCL20, CD24, CDC42, CDKN2A, CFI, CHI3L1, COL15A1, COL5A2, COL6A2, CRABP1, CST3,
CSTA, CTSG, CXCL8, DDIT4, DEFB1, DLK1, EGR1, EGR2, EGR3, EIF1, ELANE, ELOVL5, EPB41L3, ESR1, EYA2, F2RL1, FASTKD5, FCGR2A, FHL2, FN1, FOLR1, FOXG1, FOXO1, GADD45A, GALNT12,
GRB10, GREB1, H1-2, H2BC12L, H2BC9, IGFBP2, IL1R1, IL1RN, IL6ST, INPP1, ITPR3, LAMP1, LRRC17, MAFB, MATN2, MIR22HG, MLF1, MNDA, MS4A3, MSLN, MSMO1, NCK2, NPTX2, NR4A2, OLFML3,
PCDH7, PDGFC, PDIA3, PDZK1, PELI2, PER2, PHLDA2, PLAT, PMAIP1, PNMA1, PPARG, PRKAR2B, RAB11FIP1, RASA4, RCAN1, RGCC, RGS2, RIOK3, RNASE1, RPL38, S100A2, SCG5, SELENOP, SEMA3B, SERPINA1,
SERPINA5, SESN1, SFN, SH3BGR, SLC27A2, SLC30A1, SLC44A4, SLPI, SNHG32, SORD, SPON1, SST, TACSTD2, TCTA, TENT5A, TFF1, TFF3, TICAM1, TIPARP, TNFAIP6, TNNT1, TPSAB1, TUBB2A, TUSC3, TXNIP,
WT1, ZBTB18

Decreased expression (65):
- NRCAM (neuronal cell adhesion molecule)
- CRIM1 (cysteine rich transmembrane BMP regulator 1)
- IGHD (immunoglobulin heavy constant delta)
- PRF1 (perforin 1)
- PPFIBP2 (PPFIB scaffold protein 2)
- LRRN3 (leucine rich repeat neuronal 3)
- IGKV1-5 (immunoglobulin kappa variable 1-5)
- CCNF (cyclin F)
- MAN1A1 (mannosidase alpha class 1A member 1)
- RRM2 (ribonucleotide reductase regulatory subunit M2)
- TNFRSF17 (TNF receptor superfamily member 17)
- FKBP11 (FKBP prolyl isomerase 11)
- NRN1 (neuritin 1)
- IGLV2-23 (immunoglobulin lambda variable 2-23)
- OXA1L (OXA1L mitochondrial inner membrane insertase)
- JCHAIN (joining chain of multimeric IgA and IgM)
- PCP4 (Purkinje cell protein 4)
- CANT1 (calcium activated nucleotidase 1)
- TBC1D9 (TBC1 domain family member 9)
- ST6GAL1 (ST6 beta-galactoside alpha-2,6-sialyltransferase 1)
- GNLY (granulysin)
- HSPH1 (heat shock protein family H (Hsp110) member 1)
- ATP2A3 (ATPase sarcoplasmic/endoplasmic reticulum Ca2+ transporting 3)
- CCN3 (cellular communication network factor 3)
- NAV2 (neuron navigator 2)
- ADM (adrenomedullin)
- SLCO4A1 (solute carrier organic anion transporter family member 4A1)
- CASP3 (caspase 3)
- POLG2 (DNA polymerase gamma 2, accessory subunit)
- TOP2A (DNA topoisomerase II alpha)
- IGHM (immunoglobulin heavy constant mu)
- DDX17 (DEAD-box helicase 17)
- ARMCX1 (armadillo repeat containing X-linked 1)
- DEPP1 (DEPP autophagy regulator 1)
- IGKC (immunoglobulin kappa constant)
- MRPS12 (mitochondrial ribosomal protein S12)
- VSNL1 (visinin like 1)
- CXCL12 (C-X-C motif chemokine ligand 12)
- IGLL3P (immunoglobulin lambda like polypeptide 3, pseudogene)
- BMP4 (bone morphogenetic protein 4)
- CDC25B (cell division cycle 25B)
- MRPS2 (mitochondrial ribosomal protein S2)
- RAD51AP1 (RAD51 associated protein 1)
- GZMB (granzyme B)
- ZIC1 (Zic family zinc finger 1)
- NKG7 (natural killer cell granule protein 7)
- DNAJB1 (DnaJ heat shock protein family (Hsp40) member B1)
- TSEN2 (tRNA splicing endonuclease subunit 2)
- CCNB2 (cyclin B2)
- MZB1 (marginal zone B and B1 cell specific protein)
- FEN1 (flap structure-specific endonuclease 1)
- IGKV4-1 (immunoglobulin kappa variable 4-1)
- SUZ12 (SUZ12 polycomb repressive complex 2 subunit)
- SLC16A3 (solute carrier family 16 member 3)
- ATMIN (ATM interactor)
- DIPK1A (divergent protein kinase domain 1A)
- PIP5K1B (phosphatidylinositol-4-phosphate 5-kinase type 1 beta)
- IGLJ3 (immunoglobulin lambda joining 3)
- DNAJA1 (DnaJ heat shock protein family (Hsp40) member A1)
- SOX9 (SRY-box transcription factor 9)
- SDC1 (syndecan 1)
- GPNMB (glycoprotein nmb)
- CEMIP (cell migration inducing hyaluronidase 1)
- IGL (immunoglobulin lambda locus)
- TRIM2 (tripartite motif containing 2)
